Gene set: CPC001 VCAP 6H-angiogenesis inhibitor-10.0
Species: Homo sapiens
Database: Enrichr library LINCS L1000 Chem Pert
Set type: genes differentially expressed after treatment with a drug or compound
Resource: https://clue.io/

Up-regulated or higher (6):
- ARHGAP19 (Rho GTPase activating protein 19)
- ARHGAP22 (Rho GTPase activating protein 22)
- GPATCH1 (G-patch domain containing 1)
- NUBP2 (NUBP iron-sulfur cluster assembly factor 2, cytosolic)
- KCNJ12 (potassium inwardly rectifying channel subfamily J member 12)
- EXT1 (exostosin glycosyltransferase 1)

Down-regulated or lower (14):
- ANK1 (ankyrin 1)
- APBA1 (amyloid beta precursor protein binding family A member 1)
- BAD (BCL2 associated agonist of cell death)
- C1orf35 (chromosome 1 open reading frame 35)
- CENPQ (centromere protein Q)
- CEP135 (centrosomal protein 135)
- CLINT1 (clathrin interactor 1)
- EPOR (erythropoietin receptor)
- ETHE1 (ETHE1 persulfide dioxygenase)
- OXA1L (OXA1L mitochondrial inner membrane insertase)
- OXCT1 (3-oxoacid CoA-transferase 1)
- PSME2 (proteasome activator subunit 2)
- SHB (SH2 domain containing adaptor protein B)
- WIPI1 (WD repeat domain, phosphoinositide interacting 1)
